Set: CRCGN017_MCF10A.WT.HP_24H:L13
Species: Homo sapiens
Database: Harmonizome dataset Carcinogenome Chemical Perturbation Carcinogenicity Signatures
Description: 2-nitropropane 98.8 um perturbation at 24 h in MCF10A.WT.HP (Carcinogenome)
Set type: small molecule perturbation
Association: gene-small molecule perturbation associations by differential expression of gene following small molecule perturbation
Measurement: gene expression by L1000 assay

Increased expression (23):
ADGRE5, IDE, HBA1, HBB, ANO10, VAV3, LOC122526780, GARRE1, IGHMBP2, ALG8, GPATCH8, FGFR4, BZW2, ATP2C2, ZBTB35, HDGFL3, POF1B, THAP12, SNX15, CRIPTO3, PKN1, SUPV3L1, TOM1L1

Decreased expression (24):
- CHIC2 (cysteine rich hydrophobic domain 2)
- ACOT9 (acyl-CoA thioesterase 9)
- KIF20A (kinesin family member 20A)
- OXA1L (OXA1L mitochondrial inner membrane insertase)
- DNM1L (dynamin 1L)
- COPS7A (COP9 signalosome subunit 7A)
- YARS2 (tyrosyl-tRNA synthetase 2)
- CD44 (CD44 molecule (IN blood group))
- SLC5A6 (solute carrier family 5 member 6)
- THAP11 (THAP domain containing 11)
- MSN (moesin)
- IGFBP7 (insulin like growth factor binding protein 7)
- ACAA1 (acetyl-CoA acyltransferase 1)
- MED21 (mediator complex subunit 21)
- PANK4 (pantothenate kinase 4 (inactive))
- LPCAT3 (lysophosphatidylcholine acyltransferase 3)
- PFN1 (profilin 1)
- NECAP1 (NECAP endocytosis associated 1)
- GMPR2 (guanosine monophosphate reductase 2)
- EN1 (engrailed homeobox 1)
- TNFRSF1A (TNF receptor superfamily member 1A)
- NANOS3 (nanos C2HC-type zinc finger 3)
- MARCO (macrophage receptor with collagenous structure)
- SGK1 (serum/glucocorticoid regulated kinase 1)
